6hr benziodarone
Rattus norvegicus, Enrichr library TG GATES 2020

Set type: genes differentially expressed in rat or human cells and tissues after a compound
Resource: https://toxico.nibiohn.go.jp/english/

Genes (415):
Abcb1a Abcb9 Abcc8 Abcg2 Abhd6 Ablim3 Abtb3 Acad11 Acbd6 Acer2 Acot1 Acot12 Acot2 Acot3 Acot4 Acot7 Adamts7 Adgrg2 Adipor2 Afg1l Aig1 Alas1 Aldh1a1 Ampd2 Angptl4
Anks4b Aopep Aplp2 Aqp8 Por Arhgap24 Arhgap26 Arhgap42 Arhgef19 Arrdc3 Asap2 Atosa Avl9 Avpr1a Awat1 Bbs2 Bbs4 Bckdk Bhlha15 Bmf Bnip3 Brd10 C2h4orf46 C9h2orf69 Ca2
Cadm1 Carhsp1 Cars1 Casp4 Cav2 Cc2d2a Ccdc86 Ccnd1 Ccnd2 Ccne1 Ccng2 Ccnt2 Cenpl Cep70 Cgn Chic1 Chn2 Cited2 Clca2 Cldn10 Cldn25 Clec4a2 Colq Cmc1 Cmtm8
Coq10a Coq8a Cpt1a Cpt1b Cpt2 Crat Creb3l3 Crot Crybg2 Ctdspl Ctf1 Cux1 Cxcl12 Cybb Cyp17a1 Cyp2f4 Cyp2j4 Cyp4a1 Cyp4a3 Cyp4f17 Dact2 Dapk2 Dcaf13 Ddx21 Ddx60
Decr1 Dhcr7 Dipk1a Dipk2a Dusp6 Dyrk2 Ech1 Eci1 Eci2 Edem1 Eef1akmt2 Eepd1 Efna1 Ehbp1 Ehhadh Eif2b3 Eif4ebp3 Elapor1 Emc6 Eml4 Enc1 Enpp1 Eva1a Extl1 Fabp7
Fam117a Fam149a Farp1 Fasn Fbxo21 Fbxo5 Fdft1 Fermt2 Fgf1 Fitm2 Fmo2 Fmo3 Foxp2 Fxyd1 Fzr1 G0s2 Gadd45a Gadd45b Gale Gde1 Gga2 Glt1d1 GM14744 Gmnn Gna12
Gnpnat1 Got1 Gpatch4 Gpc4 Gpcpd1 Gpr146 Gpx2 Gramd4 Gsap Gucd1 Gucy1b2 Hacl1 Hdip1 Hes6 Higd1a Hipk2 Hnrnpm Homer1 Hsdl2 Hspa1a Id2 Id4 Ifit2 Igdcc3 Igfbp2
Il17ra Il1rn Ildr2 Inhba Irf1 Irf6 Itga2b Jarid2 Kank1 Kank2 Klf10 Klf11 Klhdc7a Klrg1 Kng2 Large1 Lgals8 Lims1 Lims2 Lin7a LOC100910558 LOC100912093 LOC100912167 LOC102546784 LOC102547242
LOC102547700 LOC102550606 LOC102554026 LOC102555400 Lpcat3 Lrp5 Lrrc4 Lrrfip1 Lyrm1 Mad2l1 Magi3 Manba Map2k6 Map7d1 Mcrip2 Mdfic Mgat4b Mgll Mical2 Miga2 Mlxipl Mlycd Mospd2 Msh3 E2f2
Mthfr Myo5b Myo6 Nabp1 Nbn Nceh1 Ndufaf4 Net1 Nfat5 Nfil3 Nfyb Nim1k Nmnat3 Nr3c1 Nrp1 Nt5e Nup54 Oaf Ociad2 Olr59 Osbpl11 Otub2 Pak1ip1 Pald1 Pank1
Parp14 Pcsk9 Pdk4 Pdxp Pex11a Pfkfb1 Pgrmc2 Phldb2 Pik3r1 Pklr Pkp4 Plcxd2 Pld1 Plek2 Plekha1 Plin2 Plin5 Plxna2 Plxnd1 Pmepa1 Pmm1 Pnkd Pnpla8 Poglut3 Ppcs
Ppfibp2 Ppm1k Ppme1 Ppp1r12a Ppp1r3b Ppp2r2d Prelid2 Prkaa1 Prkab1 Prkra Prmt3 Procr Ptdss2 Ptprd Ptprf Pxmp4 Pxylp1 Qpct Qsox2 Rab30 Rab9a Rabgef1 Rad18 Rad51b Rapgef4
Raph1 Rarb Rassf8 Rbm39 Rbm5 Rdx Retreg1 Rfc4 Rfx7 Rhof Rin2 Riox1 Rnaseh2b Rnf125 Rnf141 Rnf144b Rprm Rrs1 RT1-CE1 RT1-T24-4 Rtn4rl1 Rwdd3 S1pr1 Sbno2 Scly
Scnn1a Sdr42e1 Sds Serpinb9 Sesn1 Sfmbt1 Shank2 Siae Slc10a2 Slc12a3 Slc13a4 Slc16a1 Slc16a6 Slc19a2 Slc22a5 Slc22a8 Slc25a12 Slc25a20 Slc25a23 Slc25a33 Slc25a42 Slc25a45 Slc28a2 Slc29a1 Slc2a5
Slc41a2 Slc46a3 Slc4a4 Slc60a2a Slc6a9 Slc7a7 Sltm Smim15 Snrnp25 Snx10 Socs7 Sorbs1 Spata13 Ssh2 St3gal6 Stau2 Stk24 Stx2 Sv2b Tap1 Tbc1d31 Tbc1d9 Tbcel Tbl1xr1 Tcea3
Tcf7l2 Tent2 Tgm1 Them4 Thrsp Ticam1 Tifab Timm8a1 Timm9 Tmcc3 Tmem120a Tmem248 Tmem86a Tnfaip2 Tns2 Tom1l2 Tomm20 Tor3a Tp53i13 Trim5 Tsc22d1 Ttc8 Tubb2a Txnip Ugt2b1
Upp1 Vnn1 Vps33a Vwa8 Washc4 Wrn Xiap Xpnpep2 Xylt2 Zfp275 Zfp354a Zfp420 Zfp423 Zfp703 Zfp846
